Set: BMS-777607
Species: Homo sapiens
Database: Enrichr library LINCS L1000 Chem Pert Consensus Sigs
Set type: genes differentially expressed after treatment with a drug or compound
Resource: https://maayanlab.cloud/sigcom-lincs/#/Download

Up-regulated or higher (244):
ABHD10, ACOX2, ADRB2, AK4, AKAP12, ALCAM, ALDH3A2, AMD1, ANXA3, ANXA6, ARHGEF3, ARMCX2, ARPC5, ASF1A, ASH2L, AURKB, BMP4, BPHL, BUB1, C1QBP, CASP10, CBR3, CCDC47, CCNA2, CCNB1,
CCNB2, CD200, CD3D, CD69, CD93, CDCA4, CDH2, CDH3, CETN2, CFI, CGGBP1, CHCHD2, CHST2, CHSY1, CIB1, CKB, CKS1B, COMMD10, COPS4, COX7B, CRABP2, CREB1, CRIP2, CRIPT, CSGALNACT1,
CUL4B, CX3CL1, CXCL1, CXCL2, CXCL8, CYBRD1, CYCS, CYTIP, DAXX, DDIT4, DEFA4, DEFA6, DEFB1, DERL2, DHRS3, DIAPH2, DIO1, DNTT, DPYD, DUOX2, EAPP, ECI2, EIF5A, ELP5, ETV1,
F12, F2R, F2RL1, FABP1, FAM13A, FAM162A, FAM3C, FCGBP, FCMR, FCN1, GALNT3, GATA6, GINS2, GNAI3, GNAS, GOLT1B, GPI, GPRC5A, GSTO1, GUCY1A1, HAT1, HHEX, HIBCH, HILPDA, HIRA,
HLTF, HLX, HPRT1, IARS2, ID3, ID4, IFI16, IGFBP2, IGFBP5, IL2RG, IL6ST, IQGAP2, ITGA6, ITGAE, JPT1, KIF20A, KIFC1, KLF2, KLK11, KLRB1, LAMP3, LCP2, LGALS2, LMNB1, LMO4,
LRIF1, LSM2, LSM3, MAD2L1, MAGT1, MALL, MARCKS, MAT2B, MCTS1, MDFIC, MGAM, MMP12, MOCS2, MRPL15, MRPL17, MRPL35, MRPL40, MRPS18B, MTREX, NCAM1, NDFIP1, NDUFAB1, NDUFC1, NEK2, NES,
NHERF1, NKX3-1, NQO1, NR2F1, NR3C1, NREP, NRGN, NRN1, NUDT21, NUP37, OAT, OLFM4, PAICS, PCK1, PCP4, PCYOX1L, PDE4B, PDE8B, PDIA3, PDP1, PDZK1IP1, PEG3, PGAM1, PGK1, PHLDA1,
PIMREG, PIP5K1A, PITX1, PJA2, PLAT, PLK1, PLOD2, PLSCR1, POLE2, PRKACB, PSMD10, PSRC1, PTGER4, PTTG1, PTX3, RAB27A, RAD23B, RAP1GDS1, RGS4, RNF130, RNF167, RPA2, RPL26L1, RRS1, SDHD,
SEC23A, SELENOT, SELL, SGK1, SIGIRR, SIRT3, SKAP2, SLC35A3, SLCO1B3, SMAD1, SMC1A, SORL1, SPATS2L, SPC25, SPTSSA, SSR1, SST, STEAP1, SUMO1, SVIL, TARBP1, TARP, TCF21, TCTN3, TFPI,
TG, THBD, THBS1, TMEM106B, TMEM14A, TMEM50B, TNFAIP8, TPM4, TREM1, TUBB2A, UBE2C, UBE2E3, VBP1, WWTR1, YIPF5, YWHAB, ZBED8, ZNF274, ZSCAN31

Down-regulated or lower (247):
ABCA1, ABCC3, ACADVL, ACSBG1, ACSL1, ACTG2, ADCY1, ADGRG2, ADIRF, AK1, AKAP8, AKR1C1, AKR1C2, ALDH1A1, ALOX15B, AMIGO2, ANKRD10, ANXA4, APLP2, APOC1, APOD, AQP1, ASPN, ASS1, ATP1A2,
AXL, BEX1, BMP2, C1QA, C1QB, C1R, C1S, C2CD5, CADM1, CARD10, CARMIL1, CDC42SE1, CDKN2A, CEBPA, CGA, CHAC1, CHGB, CHI3L1, CILP, CNDP2, COL5A2, COMP, CPM, CRCT1, CRISP3,
CRISPLD2, CSF2RB, CST3, CTSK, CTSL, CXCL14, CYB5R1, DAAM2, DCLK1, DCN, DDX3Y, DES, DKK3, DLX5, DMD, DNAJA3, DNAJC6, DOCK9, DRAM1, DST, DTNA, E2F2, EDEM1, EEF1A2, EIF1AY,
ELF4, ELOVL4, EPB41L3, EPS8, EPYC, F13A1, FADS1, FADS2, FAP, FASN, FBLN1, FBLN2, FBN2, FCGRT, FGD6, FILIP1L, FRY, FTH1, GABRP, GAS6, GLRB, GMPR, GNAI1, GPNMB, GRAMD2B,
GRB7, GRIA2, GSDME, HSD17B2, HSPB8, HSPBAP1, IFI27, IGF2R, IL17RB, IL1R2, INAVA, INHBE, INSM1, IRS2, ITPR3, KDM5D, KDM7A, KIAA0930, KLF5, KLK5, KRT14, KRT17, KRT23, KRT5, KRT7,
KRT8, LGALS3, LGR5, LYZ, MELK, MFAP2, MFAP5, MGLL, MITF, MKNK1, MME, MMP11, MMP7, MRPS2, MT1M, MTCL1, MYBPC1, MYL2, NFATC3, NLGN4X, NOTCH2NLA, NPC1, NT5E, OPTN, OSR2,
P2RY14, PCSK5, PDE4DIP, PDPN, PDZD2, PELI1, PFKM, PIP5K1B, PLA2G4C, PLD3, PLEKHA5, PLTP, PPFIA1, PPL, PPP1R15A, PROCR, PRRC2C, PTGDS, PTPRE, RABAC1, RAMP1, RASSF2, RELB, RFTN1, RGS13,
RPS4Y1, RRAD, RTN2, S100A2, S100P, SAMD4A, SCD, SCG3, SCGB1D2, SCGB2A1, SCGB2A2, SEC14L1, SEMA3C, SEMA5A, SERPINA5, SERPINB7, SERPINF1, SERPING1, SFN, SFRP1, SFRP4, SIK1, SLC20A1, SLC24A3, SLC30A1,
SLC35D1, SLC38A1, SLC39A6, SLC7A1, SLC7A5, SNAP25, SOD2, SPAG9, SPINK1, SQSTM1, SSPN, STAP2, STAT6, STEAP3, STK26, STX3, SULT1C2, SV2B, SWAP70, SYBU, SYNM, SYT1, TAGLN, TGFBI, TGFBR3,
TIMP3, TMEM176B, TNFAIP2, TNNC1, TOB1, TP63, TPSAB1, TPSB2, TRIM29, TRIP6, TSPAN4, TST, TTC39A, TXLNA, UBR4, UPK1B, USP6NL, USP7, VCAM1, VDAC1, WIF1, ZNF83
